# CPC005 HA1E 6H-bntx maleate-10.0

Organism: Homo sapiens
Source: Enrichr library LINCS L1000 Chem Pert
Set type: genes differentially expressed after treatment with a drug or compound
Resource: https://clue.io/

Up-regulated or higher (144):
SORBS3, APOE, AMPD2, PRCP, PAX4, CDKN1C, CALU, DICER1, IGHM, HNF4G, SYNRG, DDX60, ACO2, ZNF365, MAB21L4, GNA15, AMPD1, TADA3, NUP62, PLCB3, CDC14B, NUSAP1, DCUN1D4, AMDHD2, PRPF18,
GPR137, NPRL3, TCTN3, ITGB3, EPAS1, AOX1, ATP2C1, SPIDR, CTF1, APMAP, EFCAB11, TAF4, BAHCC1, MPZL1, SMYD3, FGFR2, MATR3, BCL6, AGK, LILRA2, H2BC8, ZNF586, PTMA, UTP14A, IL17RC,
ESR1, PHGDH, RFPL2, GNL2, DSG2, GTF2E2, RHOV, ATP2B3, KDM4C, TBC1D9B, AASS, FNBP1, CRYGB, ARL6IP1, ENPP1, IMPG1, PPP1CA, PLCE1, ADAMTS7, C11orf71, CCDC59, NREP, SMNDC1, ADAM22, MELK,
CDC42, TSKU, FAM149B1, DVL1, CTNNAL1, GPR107, INVS, KPNA6, ADCYAP1, GABRB3, EED, P4HTM, CLPX, PTK2B, ZNF174, PAGR1, AQP1, EPHA3, CSF3R, HLA-DRA, ANGPTL2, FBXL12, TRAM2, CYTH1, G6PC2,
ITCH, POLG2, SPR, TAPBPL, PKLR, ANKRA2, KIAA0319, REEP5, CACNA1I, CD44, CRYGC, BSPRY, NFKBIB, UBE2C, ALDH3A1, RNF34, CD4, EEF1AKMT2, ANXA4, CEP76, REG1CP, HSP90B1, CCKBR, IL13RA1, CIAO3,
EVL, CFH, LMO4, TMCO1, UBQLN2, RAB11FIP2, KIF5C, RITA1, FN1, ABCA1, AP2S1, FAIM, C2CD2L, BATF, COQ8A, AURKA, NABP1, FOXC2, HSPH1

Down-regulated or lower (68):
ABHD5 ACAA1 ACOX1 ADSL AGPAT2 AKR1C2 ARHGEF2 ARTN ASAP3 ATP2A3 ATP8A1 B9D2 BABAM2 BAZ2A BBIP1 BGN BTF3P11 CAPN1 CCDC92 CDC14A CDK2 CFLAR CHKA CMPK1 COPB2
COPZ1 CPNE3 CPNE6 CRISP1 CYP2A6 DGCR6L DNAJC16 DNMT3L DPM3 DPY19L2P2 EGFR EGOT EIF1AX EPB41L1 FAM163A FAM174B GM2A GNAT1 GNRHR GRK6 GZMK HBS1L IGSF3 KNOP1 LYRM1
PCLAF PLXND1 POLR1HASP RAC2 RNMT SEC63 UBR5 USP6NL ZNF821 ZNF84 ZNF93 ZP2 ZPBP ZRSR2 ZSCAN12 ZSCAN16 ZYX ZZEF1
